Set: CPC004 HCC515 24H-deracoxib-10.0
Species: Homo sapiens
Database: Enrichr library LINCS L1000 Chem Pert
Set type: genes differentially expressed after treatment with a drug or compound
Resource: https://clue.io/

Up-regulated or higher (25):
ADCY9, AGO2, ATF7IP, ATXN10, BTBD2, C6orf120, CCL18, CLSTN3, DNAJA2, DOCK9, DSP, EHD1, ELK4, EPB41L3, ESR1, ETF1, GTF2H2B, HMG20B, IFNA2, PCM1, SMNDC1, SYK, TMEM267, TRIM13, WIPF2

Down-regulated or lower (58):
ABCC6, ABCC8, ADD3, ADK, ALDH7A1, AMOT, AOAH, ARHGAP25, ARHGEF40, ASAP2, ASB1, BHMT2, BOP1, CALU, CCL17, CCNK, CD300A, CD33, CHAC1, CHD8, CHRNA4, CHRNG, CLPTM1, COPS7B, CPNE6,
CREBL2, CROCCP3, CTTN, DAXX, DPYD, DTX2, DYRK2, GNPDA1, H2BC8, IDUA, IFNW1, ITIH4, JAG1, KDM4B, KLF9, KLHL26, LIN7A, MLX, MPP3, MVB12B, NOSIP, NOX4, NRIP3, PIGB, PPWD1,
SLC37A4, SNHG20, SPDL1, TCP10L, TFAP2A, USP19, XBP1, ZNF862
